NMU
Homo sapiens, Harmonizome dataset CM4AI KOLF21J CRISPRi Gene Perturbation Atlas

neuromedin U.  (NCBI Entrez Gene Database, 10874)

Set type: gene perturbation
Association: gene-gene perturbation associations by differential expression of gene A following perturbation of gene B
Measurement: gene expression by RNA-seq

Increased expression (268):
CORIN ANKRD37 SV2A CDKL4 ELAVL4 HSPB8 ASB2 ADAM2 GALNT9 PCDHGA2 AKR1D1 CUBN PWWP3B LY6G5C MINDY4B NCCRP1 SPTBN5 TENT5D TRAM1L1 CER1 OTP SLC44A4 TNFRSF6B LRRTM2 FAM24B
DEDD PPARG CD1D DUXB SIGLECL1 EDA UPK3B CD6 EGFLAM NAPSA ASB15 NPAP1 PROKR1 AKAP14 NR1H4 NIPSNAP3B TSSK6 BTK RAB10 TRPV3 HAS1 GNAT3 PRODH SLC37A2 USP50
C2orf80 RLN1 CCDC38 S100A1 TMEM121 TBATA UCMA PTGFR HES7 PDZD4 PDZD7 APLN GJB5 MEI1 XCL1 RSPO2 GABRA2 LBP GPR22 OTUD6A OXT LRTM3 PROZ TSPAN1 CMKLR1
HSPA12B CNTN6 PNPLA1 FGFBP2 PPM1M SAA4 ATP2B3 CACNG2 GSC ZMYM1 ANO3 MLN OR9H1 SLC67A1 TEX53 CFAP299 ERFE CPLANE2 CARMIL3 EOLA1 LINS1 OTOA C3AR1 LRRC75B S100G
PRR4 LGALS7B MTNR1B KLHL31 OASL COX7A1 FAM153A FAM3D SLC22A16 P2RY2 KLHL34 AKAP3 PDILT ZBTB16 BIK POLR2J2 TCF25 PIWIL4 FAP PRRT1 PRRT4 GZMM TFEB CENPP C1orf162
COL6A6 C3orf80 FAM78A NTRK1 MYO16 CCDC154 ABTB1 SLC47A2 NIPAL4 CDH10 PAGE4 HSD17B1 FIBIN SPATA45 CLEC18C IL19 TEKT5 RGCC SULT2A1 CALHM3 WFDC9 TMEM132E AKR1B15 RSAD2 GAB3
CLIC3 C18orf63 CEBPA DPRX CPSF4L CYSLTR1 KLF1 SLC32A1 GRIN3B SCARF1 ERVV-2 RIN1 KLHDC1 PLA2G2A ADCY4 HPGDS MEPE GBX1 CXorf58 IFT81 SLC17A6 GSDMB NAT2 TSPAN19 NOTCH4
ANKS4B COL6A5 COPS3 RHBDL1 SAMD7 RBM24 ANKRD53 SIGLEC15 LHX2 LYPD5 CCDC171 RIBC2 SIDT1 G0S2 DPYSL5 VWC2L LPP VCX TNS2 IFITM10 MSANTD1 TGM6 A1CF PTPN7 CREB5
RPS6KL1 NLRP5 DKK2 WFDC11 AIPL1 NMUR1 FAM9B KRTAP5-9 NPB CNDP1 RNASEL WAS ELL3 GRM6 CYGB RFC3 NUTM2D TBC1D28 PMP2 PTGDR NAP1L5 IL12A AJAP1 BOLL SERPIND1
PLEKHS1 OR9Q1 CAV1 NAT16 MT1A APOL1 AOC3 RAI14 CETN2 MRPL3 AAGAB GCC2 CDK1 RAP1GDS1 LRRIQ1 BCL2L14 POP5 IQCK XPNPEP3 PLCD1 ZNF35 CEP162 LIMK2 CTSZ PTK2
YARS2 NT5M DUOX1 THEMIS2 ALDH6A1 TIPARP TBCD MYO9A STRADB YIPF2 MTMR7 RIPOR2 FOXM1 IGSF9B DNM3 DTNA ERI2 SLC38A1

Decreased expression (121):
COL28A1 TGFBI SOX10 SYNE2 ADGRA2 RHBDL2 TMEM201 PHLDB3 DSC3 VGLL3 MELTF ZNF613 NPTX2 TNFSF9 TDRD1 CA4 FBLN7 ANKRD42 GNRH1 ARRDC4 MUC20 SLC37A3 SLC60A1 PCGF1 NMU
ATP8B4 CCNE1 GLRA3 DNAH2 SHC2 ADPRS WASHC5 STAT4 PPP1R17 RDH5 CLVS1 GYG2 ERVH48-1 S1PR5 C10orf67 ANXA11 IRF8 HINT3 USH1C FMNL1 LRRTM4 PRICKLE1 SKIC2 FGF8 SLC34A2
LRRC39 GLRB IGF1 TAF6 PCDHGA5 HPD DEK HOOK3 TIGD2 KIF21B GAL3ST4 ATP6V0A4 ZNF827 CASR EFEMP2 LDLRAD2 ANAPC2 CCNI2 SIRT2 KAT2A FLRT1 MAP4K4 HNRNPUL1 ZNF398 DHDDS
ACSBG2 ACOT13 RPS27 EIF2S1 HSPBAP1 FBXW4 DNER CCDC122 ZBED5 ARHGEF35 EML5 GNG5 CEMIP2 KBTBD6 MGARP TRPV2 WSCD2 CDHR4 MTHFD2 DENND1C BCO2 ALX3 SAPCD2 MCMDC2 CCS
C3orf38 GRAMD2B CCDC80 ZNF268 SPDYE1 ZC3H7A FAM177A1 KLHL8 RND3 PKMYT1 ABCC1 AATF DDAH1 CAMSAP2 MLXIPL TRIM56 CCNT1 ZNF235 S100PBP CD109 CCDC86
